Benzethonium Chloride-5 mg/kg in Water-Rat-Heart-3d
Rattus norvegicus, Enrichr library DrugMatrix

Set type: genes differentially expressed in rat or human cells and tissues after a compound
Resource: https://ntp.niehs.nih.gov/drugmatrix/

Up-regulated or higher (327):
Psmd2 Mrps35 G0s2 Cd74 Klc1 Rpl23 Scp2 Rps17 Ybx1 Adamts1 Pofut2 Mgp Tpm1 Zfp36 Atp5mf Rmdn1 Pcbp1 Tfam Rreb1 Lsm5 Khdc4 Depp1 Ttc7b Rhoa Agl
Rpl35a Atp6v1f Mtus1 Tppp3 Ndufb10 Lrrc4b Ybx3 Tspan12 Junb Cox7a2l Ankrd10 Chpt1 Dcph1 Tmem11 Cpt1b Ywhah Psmb4 Mrps28 Tardbp Tmed2 Inpp5a Polr2f Ppp2cb Ehd1 Ndufs6
Aifm1 Kiaa1191 JWA Btbd10 Kank1 Hmgn1 Gja1 Mrpl43 Tnni3 Kdelr2 Ptpn11 Htra3 Fabp4 Nap1l4 Stau2 Stard7 Mrpl16 Slc35f5 Hrc Hadh Idh3a Slco2b1 Mrpl27 Cryab Pdcd6
Micos10 Mfn2 Dnajc8 Zmynd8 Dusp11 Gdi2 Eif3h Ndufb5 Atp5f1a Cept1 Tpt1 Ctsh Mrps30 Rbm25 Poglut3 Pacsin2 Psma2 Ifrd1 Churc1 Rps10 Qki Manf Raly Vdac2 Ier2
Tspan3 Cox8b Hmgb1 Cebpd Acadm Lamb1 Cox18 Tfrc Pip4p2 Atp1b1 Rps20 Prkar1a Snrpb Bckdhb Uqcrh Ran Clta Sln Pnrc1 Cidea Jun Pxmp2 Bag1 Uba2 Dnaaf9
Lamtor2 Ranbp9 Pccb Txnip Stt3b Gclm Exosc4 Rpsa Tmod3 Ndufs7 Mdh2 RGD1563521 Igfbp5 Lyz2 Zfand6 Tmed9 Alas1 Rcan2 Ndufs2 Rps8 Col6a3 Wdr1 Cdc50a LOC685548 Mpc1
Klf6 Nudt4 Nexn Cfl1 Napg Ccnt2 Prkra Nme2 Snrnp27 Fhl2 Golga7 Aasdhppt Phb2 Amfr Prdx1 Rnasek Coq3 Ptcd3 Ckm Ndufa5 Scn1b Dnaja2 Acadl Mxd4 Ppfibp1
Hnrnpk Atp6v0e2 Slc38a2 Actr10 Zfp36l1 Mtx2 Nudt7 Sdcbp Sod2 Tmem134 Sdf4 Fos Tpd52l1 Txndc12 Pitrm1 Myadm Scn7a Miga2 Dynll1 Acta2 Son Hspa5 Rnf10 Actn2 Cox10
Tob2 LOC120102456 Ltap1 Txn1 Hspe1 Sub1 Vegfa Klf4 Ccni Ccdc141 Pgam1 Tram1 Hibadh Etfb Snrpel1 Selenof Arf5 Ppp2ca Tgoln2 Fgf9 Pfdn2 Rps6 Psma4 Slc30a9 Arcn1
Rnase4 Suclg1 Zfp638 Btg2 Afg3l2 Mier1 Atp5f1d Ak3 Wsb2 Chordc1 Dars1 Pacc1 Mrpl4 Arl8b Dync1i2 Ndufb7 Dyrk2 Mrpl53 Vdac3 Grpel1 Plaat3 Akt2 Timm10 Pdlim1 Luc7l2
Ndufv2 Cav3 Mtss1 Ei24 Decr1 Chrac1 Sod1 Abra Rab28 As3mt Dstn Dlat Dennd5a Tbca Adprhl1 Nptn Ldhb Kat2b Csrp3 Phlda1 Nnt Acot13 Lum Tceal8 Emc10
Habp4 Cs HIAT1 Marchf6 Rab21 Rbm39 Nfib Lrpprc Park7 Hdip1 Zfp330 Rps19 Cr1l Egr1 Plcg1 Rpl32 Txlnb Cav1 Ldhal1 Casq2 Btbd1 Trappc13 Cnot10 Rab5if Sdhd
Cxxc5 Myl3 Ldb3 Arl2bp Smap2 Serbp1 Spop Cycs Sorbs1 Cldnd1 Timm8a1 Rbis Ndufa3 Ankrd13c Rtn1 Wdr77 Paics Mrps15 LOC690109 Id1 Ube2j2 Chchd3 Aqp7 Slc4a1ap Psma6
Fam162a Wdr13

Down-regulated or lower (272):
Smad5, Pts, Gpc1, Laptm4b, Ndufb11, Chst10, Ap2m1, Sertad1, Serpinh1, Sparc, Bhlhe41, Trim63, Ehd2, Sptbn1, Pcsk6, Shank3, Iqsec2, Acaa2, Psmb7, Mfap5, Serf2, Ywhag, Prpsap2, Macrod1, Mlip,
Rangrf, Foxa3, Cavin3, Akr1a1, Slc6a8, Chd4, Cep85, Zeb1, Bach1, S100a1, Rnf114, Htra1, Cops9, Pfdn1, Clu, Rras2, Cpd, Lrp1, Bsg, Adra1b, Obscn, Arhgap21, Pmvk, C18h18orf32, Mypn,
Gatad2b, Plekhg5, Prpf6, Trappc2l, Tmem38a, Hspb6, Alas2, Aoc3, Gpx3, Nipsnap1, Asic3, Ibsp, Plec, Uso1, Pitpnb, Pkp2, Srsf5, Eif5, Pttg1ip, Bckdk, Hhatl, S100b, Brd2, Mgat3, Dusp2,
Irx4, Ndufb8, Echs1, Ccnd2, Tmem50b, Atp5mc2, Lage3, Dsp, Ccng1, Tst, Psmb3, Polr2c, Sf3b2, Itm2c, Golga4, Serping1, Alpk3, Pklr, RGD1561181, Coq7, Cog2, Fam120a, Csde1, Ttc13, Papss1,
Fhl1, Ptp4a3, Tnfsf12, Banf1, Abcf1, Sparcl1, Cdc42, Sars1, Phpt1, Tcea3, Nptxr, Rbpms2, Gemin2, Idh3g, Fth1, Baat, Tns1, Pecr, Trim72, Rab3a, Abhd18, Kmt2b, Dlc1, Pgap6, Odc1,
Mrpl17, Smpd1, Mbd3, Isg20l1, Puf60, Acta1, Ndufa10l1, Scn4a, Rps15, Pcmtd2, Adam15, Dus1l, Tacr1, Pcsk7, Sh3bgr, Tln1, Map2k5, Acads, Agrn, Washc3, Cops4, Mmp2, Bnip1, Slc25a4, Slc6a18,
Apoo, Lzts2, Psmd13, Phldb1, Ciapin1, Coa5, Glod5, Mllt6, H1f0, Usp2, Furin, Gadd45a, Ddit4l, Atp5mc3, Capn15, Sert1, Manbal, Derl1, Prph, Mybpc3, Nedd4, Rpl10, Ndufaf8, Cox7b, Inhbe,
Ghdc, RT1-Da, Ankrd9, Slc4a3, Cspg4, Psmd11, Pip5k1c, Araf, Trak2, Hrg, Gsta2, Perp, Rpl39, Mrps5, Ppp1r18, Wbp2, Higd2a, Plpp3, Med1, Ctdsp1, Cox6a2, Psme1, Rexo2, Rpl29, Naxe,
Sfr1, Atp5f1c, Eln, Adamtsl4, Rai14, Itga7, Vps51, Rarres2, Jup, Mag, Cyp4b1, Septin2, Atp5po, Lmod2, Ube2b, Dapk1, Gstp1, Eva1b, Rab11fip5, Pdlim3, Ccr5, Selenop, Adora3, Nlgn2, Ldha,
Tnfrsf12a, Ppa1, Tprg1l, Mmp14, Faap24, Bag6, Atp5mc1, Kgd4, Tle5, Eif2s1, Tnf, Abtb2, Ddx6, Fam111a, Ramp2, Mrps24, Map2k1, Ppp1r3c, Cisd1, Smtn, Rps11, Popdc2, Lamtor1, Flna, Pdk1,
LOC100125365, Mylk3, Gda, Khk, Kansl2, Rasl10b, Dst, Mcee, Sdhb, Kcna2, Kcnt1, Acad8, Atp6v1c1, Hmga2, Pabir1, Rrad, Pkig, Rrp7a, Clic2, Sms, Gmfg, R3hcc1
